Organism: Homo sapiens
Source: Harmonizome dataset Tahoe Therapeutics Tahoe 100M Perturbation Atlas
Set type: drug perturbation
Association: gene-drug perturbation associations by differential expression of gene following drug perturbation
Measurement: gene expression by RNA-seq

Increased expression (100):
- TRIO (trio Rho guanine nucleotide exchange factor)
- CALD1 (caldesmon 1)
- MYH9 (myosin heavy chain 9)
- DST (dystonin)
- AKAP12 (A-kinase anchoring protein 12)
- HSP90AB1 (heat shock protein 90 alpha family class B member 1)
- PLCB4 (phospholipase C beta 4)
- SAMD4A (sterile alpha motif domain containing 4A)
- TFPI2 (tissue factor pathway inhibitor 2)
- EEF2 (eukaryotic translation elongation factor 2)
- ACTN1 (actinin alpha 1)
- UAP1 (UDP-N-acetylglucosamine pyrophosphorylase 1)
- EXT1 (exostosin glycosyltransferase 1)
- DIAPH3 (diaphanous related formin 3)
- KRT18 (keratin 18)
- RTN4 (reticulon 4)
- ERRFI1 (ERBB receptor feedback inhibitor 1)
- TPI1 (triosephosphate isomerase 1)
- TXNRD1 (thioredoxin reductase 1)
- UBR4 (ubiquitin protein ligase E3 component n-recognin 4)
- RPL3 (ribosomal protein L3)
- RUSC2 (RUN and SH3 domain containing 2)
- FLNA (filamin A)
- CORO1C (coronin 1C)
- ANLN (anillin, actin binding protein)
- ADAM9 (ADAM metallopeptidase domain 9)
- SRPK1 (SRSF protein kinase 1)
- HSPA8 (heat shock protein family A (Hsp70) member 8)
- MSN (moesin)
- SYNE2 (spectrin repeat containing nuclear envelope protein 2)
- KPNA4 (karyopherin subunit alpha 4)
- ANO6 (anoctamin 6)
- SPIRE1 (spire type actin nucleation factor 1)
- NPM1 (nucleophosmin 1)
- SPTBN1 (spectrin beta, non-erythrocytic 1)
- FKBP4 (FKBP prolyl isomerase 4)
- IQGAP3 (IQ motif containing GTPase activating protein 3)
- AKT3 (AKT serine/threonine kinase 3)
- XPOT (exportin for tRNA)
- BUB1 (BUB1 mitotic checkpoint serine/threonine kinase)
- NEDD4L (NEDD4 like E3 ubiquitin protein ligase)
- HNRNPA2B1 (heterogeneous nuclear ribonucleoprotein A2/B1)
- NFAT5 (nuclear factor of activated T cells 5)
- ZFAND3 (zinc finger AN1-type containing 3)
- ZCCHC7 (zinc finger CCHC-type containing 7)
- PFKP (phosphofructokinase, platelet)
- JMJD1C (jumonji domain containing 1C)
- CTNNA1 (catenin alpha 1)
- CCND2 (cyclin D2)
- BNIP3L (BCL2 interacting protein 3 like)
- PTPRF (protein tyrosine phosphatase receptor type F)
- CAMTA1 (calmodulin binding transcription activator 1)
- PFDN2 (prefoldin subunit 2)
- ZFC3H1 (zinc finger C3H1-type containing)
- RNF169 (ring finger protein 169)
- FNIP1 (folliculin interacting protein 1)
- ANKRD11 (ankyrin repeat domain 11)
- MAP1B (microtubule associated protein 1B)
- CTTN (cortactin)
- ARID1A (AT-rich interaction domain 1A)
- NONO (non-POU domain containing octamer binding)
- CAP1 (cyclase associated actin cytoskeleton regulatory protein 1)
- MAP4 (microtubule associated protein 4)
- CREB5 (cAMP responsive element binding protein 5)
- RRM2 (ribonucleotide reductase regulatory subunit M2)
- PCNX1 (pecanex 1)
- DDX5 (DEAD-box helicase 5)
- CPSF6 (cleavage and polyadenylation specific factor 6)
- CALM2 (calmodulin 2)
- POLR2A (RNA polymerase II subunit A)
- LRPPRC (leucine rich pentatricopeptide repeat containing)
- ACTG1 (actin gamma 1)
- MTHFD1L (methylenetetrahydrofolate dehydrogenase (NADP+ dependent) 1 like)
- NSD2 (nuclear receptor binding SET domain protein 2)
- PPP3CA (protein phosphatase 3 catalytic subunit alpha)
- EEF1A1 (eukaryotic translation elongation factor 1 alpha 1)
- MYCBP2 (MYC binding protein 2)
- PTPRN2 (protein tyrosine phosphatase receptor type N2)
- TUBB6 (tubulin beta 6 class V)
- TM4SF1 (transmembrane 4 L six family member 1)
- IPO7 (importin 7)
- NAV3 (neuron navigator 3)
- PTPN11 (protein tyrosine phosphatase non-receptor type 11)
- IGF2BP2 (insulin like growth factor 2 mRNA binding protein 2)
- EIF4G2 (eukaryotic translation initiation factor 4 gamma 2)
- COG5 (component of oligomeric golgi complex 5)
- MYO10 (myosin X)
- DDAH1 (dimethylarginine dimethylaminohydrolase 1)
- NUP153 (nucleoporin 153)
- PDLIM5 (PDZ and LIM domain 5)
- B4GALT5 (beta-1,4-galactosyltransferase 5)
- ACTR3 (actin related protein 3)
- KLC1 (kinesin light chain 1)
- WDR43 (WD repeat domain 43)
- YWHAG (tyrosine 3-monooxygenase/tryptophan 5-monooxygenase activation protein gamma)
- RPS6KA3 (ribosomal protein S6 kinase A3)
- RFWD3 (ring finger and WD repeat domain 3)
- CXCL8 (C-X-C motif chemokine ligand 8)
- NUMA1 (nuclear mitotic apparatus protein 1)
- FAR1 (fatty acyl-CoA reductase 1)

Decreased expression (100):
GAPDH, VIM, GRAMD1B, HSP90B1, ITPR2, RAD51B, PDE10A, STAT1, PTMA, ERO1A, THSD4, EXOC4, ZBTB20, TMSB10, PITPNC1, TANC2, PDE4D, NCOA7, DENND5B, OSMR, CSGALNACT1, ATRX, SCD, EML4, FBXO11,
HMGA2, SMAD3, IFI6, PARP14, HSPA5, MBD5, USP34, BABAM2, SLC4A7, VMP1, ITGB1, SUPT3H, SHANK2, WWOX, STAT3, IGF1R, WSB1, RPL35A, WWTR1, PCLO, EHBP1, BASP1, EIF2AK2, THOC2, ZMYND8,
ATG7, BPTF, GNAS, RPLP1, IFIH1, CANX, ADGRG6, RNF213, WDPCP, PNPT1, FTH1, TAS2R14, RIMS2, TPT1, SEMA3C, RYR3, SPIDR, RPS8, RPL11, VCL, RPL9, STC1, RPL23, NAP1L1, SLC2A3,
KMT2E, RPS24, FNDC3B, RPL26, ITGA2, RERE, TBC1D5, RIGI, PDE4B, MCL1, REL, ITSN1, HLA-B, RPL34, RSF1, DYNC2I1, LOC102724023, ADAR, BDP1, HDAC8, CCND1, PLSCR1, TLK1, MARCKS, GLG1

Gene set: Peretinoin_NCI-H23
Peretinoin perturbation in NCI-H23 cell line (Tahoe Therapeutics)
